Gene list: LJP005 HA1E 24H-radicicol-0.37
Species: Homo sapiens
Database: Enrichr library LINCS L1000 Chem Pert
Set type: genes differentially expressed after treatment with a drug or compound
Resource: https://clue.io/

Up-regulated or higher (64):
- ADIRF (adipogenesis regulatory factor)
- ALDH1A2 (aldehyde dehydrogenase 1 family member A2)
- ATF5 (activating transcription factor 5)
- BEX4 (brain expressed X-linked 4)
- CAPN6 (calpain 6)
- CD40 (CD40 molecule)
- CLU (clusterin)
- COL9A3 (collagen type IX alpha 3 chain)
- CRYAB (crystallin alpha B)
- CSNK2A2 (casein kinase 2 alpha 2)
- CXCL8 (C-X-C motif chemokine ligand 8)
- CYB561 (cytochrome b561)
- CYTL1 (cytokine like 1)
- DNAJB6 (DnaJ heat shock protein family (Hsp40) member B6)
- DRAM1 (DNA damage regulated autophagy modulator 1)
- DUSP3 (dual specificity phosphatase 3)
- EDN1 (endothelin 1)
- EPAS1 (endothelial PAS domain protein 1)
- F3 (coagulation factor III, tissue factor)
- FAM13B (family with sequence similarity 13 member B)
- GPM6B (glycoprotein M6B)
- HSPA8 (heat shock protein family A (Hsp70) member 8)
- HSPB8 (heat shock protein family B (small) member 8)
- HSPD1 (heat shock protein family D (Hsp60) member 1)
- HSPH1 (heat shock protein family H (Hsp110) member 1)
- ICAM1 (intercellular adhesion molecule 1)
- KCNJ16 (potassium inwardly rectifying channel subfamily J member 16)
- KRT17 (keratin 17)
- KRT23 (keratin 23)
- LGALS3BP (galectin 3 binding protein)
- LITAF (lipopolysaccharide induced TNF factor)
- LOC100505650
- LYRM1 (LYR motif containing 1)
- MAOA (monoamine oxidase A)
- MGP (matrix Gla protein)
- NFKBIA (NFKB inhibitor alpha)
- NRN1 (neuritin 1)
- P3H2 (prolyl 3-hydroxylase 2)
- PRKACB (protein kinase cAMP-activated catalytic subunit beta)
- PTPRE (protein tyrosine phosphatase receptor type E)
- PTPRN2 (protein tyrosine phosphatase receptor type N2)
- RAC2 (Rac family small GTPase 2)
- RARRES1 (retinoic acid receptor responder 1)
- RELB (RELB proto-oncogene, NF-kB subunit)
- S100A2 (S100 calcium binding protein A2)
- S100B (S100 calcium binding protein B)
- SDC4 (syndecan 4)
- SELE (selectin E)
- SERPINA1 (serpin family A member 1)
- SERPINA5 (serpin family A member 5)
- SLPI (secretory leukocyte peptidase inhibitor)
- SPINT2 (serine peptidase inhibitor, Kunitz type 2)
- SPR (sepiapterin reductase)
- STK10 (serine/threonine kinase 10)
- TACSTD2 (tumor associated calcium signal transducer 2)
- TCIM (transcriptional and immune response regulator)
- TFPI2 (tissue factor pathway inhibitor 2)
- TLR4 (toll like receptor 4)
- TNFAIP2 (TNF alpha induced protein 2)
- TNFAIP3 (TNF alpha induced protein 3)
- TNFRSF11B (TNF receptor superfamily member 11b)
- TSPYL5 (TSPY like 5)
- VCAM1 (vascular cell adhesion molecule 1)
- WFDC1 (WAP four-disulfide core domain 1)

Down-regulated or lower (71):
- AKR1C3 (aldo-keto reductase family 1 member C3)
- ALDH3A1 (aldehyde dehydrogenase 3 family member A1)
- AMDHD2 (amidohydrolase domain containing 2)
- ASPN (asporin)
- CAPN2 (calpain 2)
- CDKN1B (cyclin dependent kinase inhibitor 1B)
- CEACAM5 (CEA cell adhesion molecule 5)
- CEACAM6 (CEA cell adhesion molecule 6)
- CKAP4 (cytoskeleton associated protein 4)
- CLEC2B (C-type lectin domain family 2 member B)
- CRIP2 (cysteine rich protein 2)
- DPT (dermatopontin)
- DPYSL3 (dihydropyrimidinase like 3)
- DSG1 (desmoglein 1)
- F13A1 (coagulation factor XIII A chain)
- FAP (fibroblast activation protein alpha)
- GOLT1B (golgi transport 1B)
- GREM1 (gremlin 1, DAN family BMP antagonist)
- H1-0 (H1.0 linker histone)
- HERPUD1 (homocysteine inducible ER protein with ubiquitin like domain 1)
- HMOX1 (heme oxygenase 1)
- HOXA5 (homeobox A5)
- IGFBP3 (insulin like growth factor binding protein 3)
- IGHD (immunoglobulin heavy constant delta)
- IGHM (immunoglobulin heavy constant mu)
- IGKV4-1 (immunoglobulin kappa variable 4-1)
- IGL (immunoglobulin lambda locus)
- IGLJ3 (immunoglobulin lambda joining 3)
- INSIG1 (insulin induced gene 1)
- IRS1 (insulin receptor substrate 1)
- ITGBL1 (integrin subunit beta like 1)
- KLF4 (KLF transcription factor 4)
- KRT1 (keratin 1)
- LCN2 (lipocalin 2)
- LIPA (lipase A, lysosomal acid type)
- LOX (lysyl oxidase)
- LRRC15 (leucine rich repeat containing 15)
- MAF (MAF bZIP transcription factor)
- MARCHF6 (membrane associated ring-CH-type finger 6)
- MEIS1 (Meis homeobox 1)
- METRN (meteorin, glial cell differentiation regulator)
- MFAP5 (microfibril associated protein 5)
- MMP2 (matrix metallopeptidase 2)
- MOK (MOK protein kinase)
- MT1X (metallothionein 1X)
- NQO1 (NAD(P)H quinone dehydrogenase 1)
- NR3C1 (nuclear receptor subfamily 3 group C member 1)
- NRP1 (neuropilin 1)
- PAPSS2 (3'-phosphoadenosine 5'-phosphosulfate synthase 2)
- PCK2 (phosphoenolpyruvate carboxykinase 2, mitochondrial)
- PCSK1N (proprotein convertase subtilisin/kexin type 1 inhibitor)
- PDGFRA (platelet derived growth factor receptor alpha)
- PEG10 (paternally expressed 10)
- PLA2G2A (phospholipase A2 group IIA)
- POU2AF1 (POU class 2 homeobox associating factor 1)
- RECQL (RecQ like helicase)
- SCD (stearoyl-CoA desaturase)
- SFRP4 (secreted frizzled related protein 4)
- SNAI2 (snail family transcriptional repressor 2)
- SPON2 (spondin 2)
- TAX1BP3 (Tax1 binding protein 3)
- TGFBI (transforming growth factor beta induced)
- THBS2 (thrombospondin 2)
- TIAM1 (TIAM Rac1 associated GEF 1)
- TRBC1 (T cell receptor beta constant 1)
- TUBB2A (tubulin beta 2A class IIa)
- VCAN (versican)
- VLDLR (very low density lipoprotein receptor)
- WT1 (WT1 transcription factor)
- XIST (X inactive specific transcript)
- YBX3 (Y-box binding protein 3)
